Gene list: ZD-7288
Species: Homo sapiens
Database: Enrichr library LINCS L1000 Chem Pert Consensus Sigs
Set type: genes differentially expressed after treatment with a drug or compound
Resource: https://maayanlab.cloud/sigcom-lincs/#/Download

Up-regulated or higher (248):
PPFIBP1, TEX10, MYRF, PNMA2, DPP4, MUC16, NCALD, BEX1, DESI2, UCK2, DUSP7, PYCARD, PDLIM2, GNPAT, MSLN, F12, IGF1, PLCB3, KRT18, LRIG1, LAMB1, ASRGL1, GREB1, AKR7A2, ATP5ME,
POLE2, TPBG, CA12, KLK6, PEG3, CFI, TCN1, CAPN2, CLEC11A, TGFB3, KRT14, EPS8L1, SPATS2L, HOPX, TM4SF1, AMIGO2, IRAK1, SERPINA1, NSG1, GSTA4, SEC16A, HOXB6, GATA6, VASH1, MRPS30,
FXYD6, TPPP3, C3, TGM2, FGA, ARPC5L, CHL1, PTGIS, CRCT1, CCNF, IGFBP4, ENG, RAPGEF5, SLC2A6, DPYSL2, KIAA0753, COG2, RBM34, MRPS2, DOCK10, RBP1, IGFBP2, LPCAT1, HSPB8, DSTN,
QSOX1, IER5, BST2, SLC25A24, GINS2, ESR1, RFTN1, TCAF1, KRT23, KLK11, XAF1, LSM5, KRT7, BGN, MEIS2, APOC1, COL16A1, CEP170, MYO7A, NR2F1, MYOF, MCM6, NTS, KDM5D, ADGRA2,
VDAC1, KLK7, MEIS1, TMEM176B, RNASE2, POLR2I, TNNT1, LY6E, PKP2, CES1, CDH11, MLPH, ATP2A2, ABHD6, CALML3, ARAP3, PODXL, RAMP1, TIMP1, ALDH3A2, SMARCD3, GAB2, RBBP8, SLC4A3, ANO1,
ITGAM, HOMER3, TSEN34, COL1A2, IKZF1, SLURP1, PLAAT3, SUV39H1, TNFRSF25, DAZAP1, KLK10, NETO2, EDF1, SOX17, CX3CR1, SUCLG2, GNLY, RECQL, IGHMBP2, ENC1, TFF3, SNRNP70, MPPED2, TYROBP, RFX5,
FOXL2, ADGRL2, BPIFA1, TUBB4B, TGFB1I1, PAEP, SERPINB2, STAR, KCNE4, WASL, VDR, SERPING1, ADCY9, SLCO3A1, WT1, GALNT14, TMPRSS3, HEATR1, ASS1, SNAP25, GALNT11, SPON1, PAXIP1, NPY1R, SHB,
TMEM176A, ITGAE, NOP56, GOLT1B, OBSL1, SCGB2A2, MTMR11, TMEM14A, FGL1, UBE3C, SERPINE2, SLC20A1, SCG5, EPN2, NKG7, HOXC10, IMPDH1, TXN, ZNF516, P2RX5, LMO2, NELL2, FGG, LAMP5, EIF4G1,
PCNA, RAPGEF3, AMMECR1, FZD10, C7, RGS4, C4BPA, COX17, RIN2, TGM1, PLAT, S100A11, PIK3C2B, INSR, TYMS, HOXC6, VCAN, FZD2, DSP, HTRA1, SFRP1, LGALS3BP, CXCL13, RRBP1, FHOD1,
CHST1, OLFM1, SLPI, FBXO21, PKP1, KIF20A, SAMSN1, RNASE3, CD8A, TACSTD2, CACNA2D3, SRSF1, BTBD3, MAST4, CDH2, RESF1, CALB2, LDOC1, PLPP2, SNRPD1, GGCT, ATG3, HOXB2

Down-regulated or lower (245):
KCNJ16, NR4A1, SH3BGR, JOSD1, CTTN, SCUBE2, ARHGEF6, SOD2, ALDOC, PCLO, EPHX2, DEFA6, CHPT1, WWOX, TTC3, PIK3IP1, FABP4, STAT1, CCR7, FHL1, CARMIL1, CHEK2, AKR1C3, DSG2, MPHOSPH8,
GNAI1, NEDD9, SEMA3C, CYP1A1, EPB41L4B, MAP1LC3B, TPSB2, SIRT3, CDKN1A, CRYAB, ALDH6A1, FZD5, ARMCX3, KLF9, VAMP8, CKB, ZNF91, LTF, MAT2B, BIRC3, SERPINB9, CRYL1, LRRC1, CD40, ZBTB16,
FADS3, RETREG1, MYCL, CHMP6, TMPRSS2, IL7R, GPM6B, MMP12, SSBP2, GLUL, MS4A12, ALCAM, TMT1A, REG3A, GMPR, ENPP4, FCGBP, MYO1D, PLPP3, RGCC, TFDP2, BBX, RIOK3, KYNU, GCFC2,
MYO1B, CASP10, ZEB1, ABCC4, PER3, BLNK, ITGB3, MAOA, ID1, SC5D, NCOA4, GPC4, FOXC1, HLA-B, DLD, ITGB4, APOLD1, TRIM68, ITGB6, JAG1, FUCA1, THBD, ZNF12, FABP1, HACD1,
BLVRB, PDZD8, CLDN1, GDF15, CEMIP, CD44, SLC39A14, NTRK2, TPSAB1, FGFR2, PROM1, ATF3, NMT2, HMGCS2, CTSK, LBH, MLF1, JCHAIN, TNFSF10, ADAMDEC1, PCDH9, TESK1, CLCN3, CLCA4, CEP70,
ZNF395, CPA3, TMEM135, FERMT2, CCN3, CA2, RRAS2, STK39, ASNS, PLPP1, CYBB, DUSP5, PFN2, VWA5A, CHI3L2, NAMPT, CPE, DHDDS, DUOX2, SLC26A3, GPNMB, COG5, PDCD4, CAV2, AKR1B10,
GEM, GRB7, CDH1, CBX7, CXCL2, SLC17A5, CD74, PDE4B, BMP4, AKR1C2, DIPK1A, COBLL1, DDIT4, E2F2, FAM171A1, DNAJB9, ARNT2, SLC15A2, ATXN10, REEP5, HBB, KRT20, DEFA5, IFNGR1, GNG7,
UGDH, PDP1, STOM, PLA2G2A, ALDH5A1, IL6, AKR1C1, CDC14B, SMAD1, TSPAN31, ID3, MXRA8, NEBL, SKAP2, PCK2, ZFP36L2, LY75, PPM1H, ARG2, DNAJC6, NUDT4, SLC35A3, ACKR3, TUBB2A, HLTF,
CLGN, SESN1, SCYL3, SERPINI1, BANK1, MMP13, SLC19A2, ADD3, PRKD3, ARHGAP15, LEPROT, PTGER4, RCAN1, RHOBTB3, ADIRF, SELENOP, CSGALNACT1, OLFM4, HECA, CORO1C, LAMP3, FGFR3, ABCC5, IL13RA2, PXN,
HMOX1, GMDS, CAV1, PSME1, NIPSNAP2, MT1M, BCAS3, NR3C2, BTG2, PIGP, TWIST1, GRAMD2B, CYP1B1, MAN1A1, PRKACB, JUNB, SERINC5, CLDN8, MMP3, SELL
